Gene list: neuromedin U_mouse_type-2 Th cell line D10.G4.1_GDS882_ligand:22
Species: Mus musculus
Database: Enrichr library Ligand Perturbations from GEO
Study: GDS882
Set type: genes differentially expressed after treatment with a ligand
Resource: http://www.ncbi.nlm.nih.gov/geo/

Up-regulated or higher (243):
Abracl, Acaa2, Actg1, Adsl, Aimp1, Aimp2, Ak1, Aldoa, Anxa5, Ap1ar, Apbb1ip, Areg, Arpc1b, Arxes2, Atp5f1c, Atp5c1-ps, Atp5f1e, B2m, Babam2, Bcat1, Bcl2a1d, Bola2, Btg1, H2-T11-ps, Cacybp, Calm1,
Capg, Capn2, Ccl1, Ccl3, Ccnd2, Ccr1, Cct7, Cd28, Cd52, Cd53, Cdk5, Cdk8, Cdkn1a, Cish, Clptm1l, Cox6c, Cox7a2, Crtap, AIM1, Csn1s1, Csn3, Cst7, Ctsc, Ctsz, Dap,
Degs1, Dld, Dnaaf10, Dnajc9, Dscaml1, Dusp6, Ech1, Edf1, Eef1a1, Ei24, Eif1, Eif1a, Eif3d, Eif3g, Eif3j1, Ell2, Emg1, Emp1, Fdps, Fpgs, Furin, Fxyd5, Gadd45b, Gars1, Gcsh,
Gdi1, Gimap4, Glrx3, Gm6570, Gpd2, Gsn, Gtf2f2, Gzmb, H2-D1, H2-K2, H2-T22, Hibadh, Hk1, Hsd17b12, Hspa5, Hspa8, Hspd1, Id2, Idi1, Ifi202b, Ifi27l2a, Ifitm3, Igtp, Iigp1, Il10,
Il13, Il3, Il4, Il5, Il6, Irf4, Irgm1, Isg15, Junb, Klrg1, Lag3, Laptm4a, Lat2, Lgals3bp, LOC381765, Lsm7, Ly6a, M6pr-ps, Mapk14, Mapk6, Mdh2, Mela, Mogs, Morf4l2, Mrpl21,
Mrpl4, Mthfs, Mtpn, Myc, Naca, Nckap1, Ndfip1, Ndufb3, Nfkb1, Nfkbia, Nhp2, Nop10, Nop16, Nop53, Npm1, Nsa2, Nudcd2, Nupr1, Ormdl3, Ostc, Pcbp1, Pdha1, Pdia3, Penk, Pgk1,
Phb2, Phlda1, Pigt, Pla2g12a, Plin2, Plp2, Polr2l, Prdx5, Prmt1, Psat1, Psma6, Psmb6, Psmb7, Psmc6, Pter, Pth, Ptma, Ptp4a2, Ptprcap, Rab24, Ran, Ranbp1, Rars2, Rbm3, Rnf10,
Rpap1, Rpl10, Rpl10a, Rpl12-ps1, Rpl21, Rpl22l1, Rpl3, Rpl5, Rplp1, Rps15a, Rps16-ps2, Rps17, Rps19, Rps24, Rps26, Rps27rt, Rps3, Rps3a1, Rps5, Rpsa-ps10, S100a10, S100a6, Sec61g, Sema4d, Septin9,
Serpinb9, Serpinf1, Sh2d2a, Sin3b, Slc1a5, Slc25a15, Slfn2, Slirp, Snrpd2, Snrpe, Sqle, Srgn, Srsf11, Srsf6, Strap, Suclg1, Supt6, Surf2, Taf1d, Tank, Tarbp2, Tgfb1, Tgtp1, Timm17a, Tmed3,
Tmem97, Tmsb10, Tmsb4x, Tpt1, Trim25, Tspo, Tsr1, Tubb6, Txn1, Txndc17, Ubc, Ube2s, Uqcr11, Usp18, Wnk1, Ybx1, Ywhah

Down-regulated or lower (357):
Gsto1, Psma4, Fam107b, Ftl1-ps2, H2-Q2, Pds5a, Entpd1, Mif4gd, Adk, Marchf6, Slain1, Psmb8, Hdgf, Ppp1r18, S100a13, Tle5, Prpf6, Zwint, Itm2b, Tbca, Vps26a, Rps2, Grcc10, Cdca7, Clic1,
Dck, Rae1, Rnf167, Psmb3, Mt1, Gabarap, Ssr3, Hnrnpd, Ghitm, Sae1, Stub1, Mcm3, Mcm7, Brk1, Txndc5, Kmt2e, Ilrun, Cript, Ilkap, Rps23, Dnajc7, Baz1b, Evi2a, Npm3, Cks2,
Hspa9, Trappc1, Mtx2, Tmod3, Mt2, Aco2, Fabp5, Nxt1, Gstp1, Park7, Lsm4, Ppp1r14b, Cmtm7, Flii, Cdk4, Shisa5, Mcm2, Arf5, Capza2, Tmpo, Tmem176b, Cops9, Hnrnpa2b1, Gsk3a, Mkrn1,
Tmed2, Sft2d1, Cdk1, Rps27a, Ndufb11, Pdap1, Mad2l1, Oaz1-ps, Calm2, Rrm2, Ppp4c, Cd48, Arpc4, Cbx4, Ppp2r5c, Mthfd2, Rac1, Dek, Tubb5, Gm3724, Erh, Rps11, Cpne3, Ralbp1, Copa,
Serinc3, Pnrc2, Top2a, Ppm1g, Lamp1, Ptms, Ctdsp2, Becn1, Tra2b, Tagln2, Abr, Tiprl, Wipf1, Dpp7, Gimap1, Ube2g1, Pole4, Ssrp1, Gnai2, Rfc2, Psma3, Timm13, MARC2, Plrg1, Rap1gds1,
Ppia, Rpa1, Coro1a, Laptm5, Atp5mj, Il4ra, Ywhaz, Plekhb2, Ewsr1, Emb, Lgmn, U2af2, Orc6, Vps28, Calm3, Rab11b, Tuba1c, Cfl1, Atp6v0e, Sin3a, Prr13, Socs1, Lbr, Rbl1, Celf2,
Gm11353, Retreg2, Rack1, Pum2, Vcp, Pcbp2, Itgb7, Npc2, Trnt1, Mcm5, Polr2m, Tmem250, Bax, Nutf2, Cdc6, Atp6v0c, AW112010, Ppa1, Cbfb, Selenot, Timm17b, Selplg, Tmem165, Hint1, Ubb,
Slc7a5, Cd37, Tsc22d4, Atp1a1, Ccr8, Nptn, Rbbp7, Prkar1a, Zmynd11, Tpi1, Trpv2, Fbl, LOC100504882, Nab1, Pltp, Atp1b3, Retreg1, Cdc123, Tbl1xr1, Rnf19b, Glmp, Myl12b, Nherf1, Fkbp2, Fli1,
Ndufb7, Rac2, Hgf, Uba2, Sla, Ctss, 1700097N02Rik, Slc35d1, Mdfic, Ptpn18, Elovl5, Prdx1, Sfr1, Hspa14, Mob1a, Lsm8, Sem1, Hif1a, Nucleolin, Psma5, Stmn1, Hip1r, Tspan32, Wls, Hprt1,
Lamtor3, Rela, Morf4l1, Ap3b1, Jak1, H2-Q7, Rgs14, Adprm, Ahcy, Lck, Pgm2, Selenoh, Hdac1, Mcm4, H2az1, Rab8a, Pdia4, Eeig1, Rpl41, Snx3, Swi5, Serpina3g, Scamp3, Ugdh, Ccni,
Gbp7, Gnb2, Rpl37, Saraf, Rnf181, Eef2, Cdk2ap1, Napsa, Ndufv1, Rab5c, Cct4, Rpl37a, Cyp11a1, Pgrmc1, Mia2, Spcs2, Gapdh, Maf1, Rab5if, Casp1, Akt1, Anp32e, Rps6, Il1r2, Arl2bp,
Myb, Gng5, Cks1b, Uqcrh, Ca2, Btf3, Plac8, Atxn7l3, Psmb2, Myl12a, Crlf3, Nsmce1, Ndufb5, Anp32b, Gm11847, Tmem160, Dazap2, Prnp, Vps35, Alad, Cd3e, Slc25a53, Pkm, Il1r1, Rabac1,
H3f3b, N4bp1, Stbd1, Surf4, Cd47, Kdm3a, Krtcap2, Ptdss1, Pfkp, Nup62, Dpf2, Hsp90aa1, Alyref, Wdr1, Hsp90ab1, Glrx, Ccnb2, Ptp4a1, Smc4, Il7r, Cyb5a, Adh5, Galnt1, Gpi1, Asf1a,
Glipr2, Hnrnpm, Ddx21, Psmb10, Septin7, H2ac6, Eno1b, Magoh, Tram1, Itpkb, Galnt2, Reep5, Wbp11, Mrpl51, Arl6ip1, Znhit2, Gnai3, Dennd5a, Srsf2, Fen1, Txnl4a, Ccng2, Ppp1cc, Sod1, Cs,
Pnpla2, Mrpl35, Tuba1b, Ctsd, Rnasek, Trav9d-3, Nucb1
